# CPC006 HA1E 24H-bms-754807-10.0

Organism: Homo sapiens
Source: Enrichr library LINCS L1000 Chem Pert
Set type: genes differentially expressed after treatment with a drug or compound
Resource: https://clue.io/

Up-regulated or higher (56):
- KDM6A (lysine demethylase 6A)
- PGGT1B (protein geranylgeranyltransferase type I subunit beta)
- KCND3 (potassium voltage-gated channel subfamily D member 3)
- IFNGR1 (interferon gamma receptor 1)
- NCAPD2 (non-SMC condensin I complex subunit D2)
- ATP6V0A1 (ATPase H+ transporting V0 subunit a1)
- MPC2 (mitochondrial pyruvate carrier 2)
- AAK1 (AP2 associated kinase 1)
- P2RY2 (purinergic receptor P2Y2)
- SIGLEC8 (sialic acid binding Ig like lectin 8)
- DLGAP2 (DLG associated protein 2)
- BAZ2A (bromodomain adjacent to zinc finger domain 2A)
- GCLC (glutamate-cysteine ligase catalytic subunit)
- RBCK1 (RANBP2-type and C3HC4-type zinc finger containing 1)
- P2RY14 (purinergic receptor P2Y14)
- DEFB1 (defensin beta 1)
- HSPA13 (heat shock protein family A (Hsp70) member 13)
- IL12A (interleukin 12A)
- PCNA (proliferating cell nuclear antigen)
- MEAK7 (MTOR associated protein MEAK7)
- COPS7B (COP9 signalosome subunit 7B)
- KCNK7 (potassium two pore domain channel subfamily K member 7)
- OR2W1 (olfactory receptor family 2 subfamily W member 1)
- NAV2 (neuron navigator 2)
- HUNK (hormonally up-regulated Neu-associated kinase)
- MLNR (motilin receptor)
- ADRA1A (adrenoceptor alpha 1A)
- CYCS (cytochrome c, somatic)
- FAM182B (family with sequence similarity 182 member B)
- INHBE (inhibin subunit beta E)
- DGAT1 (diacylglycerol O-acyltransferase 1)
- EDEM2 (ER degradation enhancing alpha-mannosidase like protein 2)
- KCNJ5 (potassium inwardly rectifying channel subfamily J member 5)
- ABI2 (abl interactor 2)
- HUS1 (HUS1 checkpoint clamp component)
- NOS3 (nitric oxide synthase 3)
- IDH3A (isocitrate dehydrogenase (NAD(+)) 3 catalytic subunit alpha)
- P4HA2 (prolyl 4-hydroxylase subunit alpha 2)
- ALOX5AP (arachidonate 5-lipoxygenase activating protein)
- CDH3 (cadherin 3)
- PTPRA (protein tyrosine phosphatase receptor type A)
- IGHMBP2 (immunoglobulin mu DNA binding protein 2)
- FTSJ1 (FtsJ RNA 2'-O-methyltransferase 1)
- CYP2A7P1 (cytochrome P450 family 2 subfamily A member 7 pseudogene 1)
- ITSN2 (intersectin 2)
- BCL7C (BAF chromatin remodeling complex subunit BCL7C)
- CEP76 (centrosomal protein 76)
- CRYGB (crystallin gamma B)
- CALY (calcyon neuron specific vesicular protein)
- ATP2A3 (ATPase sarcoplasmic/endoplasmic reticulum Ca2+ transporting 3)
- ZNF33B (zinc finger protein 33B)
- LRTM1 (leucine rich repeat transmembrane protein 1)
- EPS15 (epidermal growth factor receptor pathway substrate 15)
- EHD2 (EH domain containing 2)
- DCAF11 (DDB1 and CUL4 associated factor 11)
- PRDM16 (PR/SET domain 16)

Down-regulated or lower (38):
ADCY2, AKT1, ANXA11, ARID4A, ARRB2, ATP4A, ATP5PD, BCAT1, BRD7, BZW1, C11orf71, CABIN1, COPB2, CTNND1, CYP2A6, DDR1, DHRS12, DRAM1, DYNLL1, EPOR, ESRRA, ETS2, FAM135A, GM2A, GMNN,
GUF1, HGF, HIKESHI, HLA-DMA, LRP10, MAMLD1, TIMCC, ZSCAN18, ZSCAN2, ZSCAN5A, ZWILCH, ZXDB, ZXDC
